Gene set: chlormezanone-4636
Species: Homo sapiens
Database: Enrichr library Old CMAP
Set type: genes differentially expressed after treatment with a drug or compound
Resource: http://www.broadinstitute.org/cmap/

Up-regulated or higher (100):
IL11, MYH13, GNAL, ATXN7L1, HSPA6, TRA2A, NRAP, SENP3, BAZ2B, JHY, GAS2, KSR1, GIPR, PAX8, ZC2HC1C, LOC100288944, PDE10A, SP1, LCOR, DDX11, PHLDB1, MMP11, HR, LPIN1, SLC4A1,
TBC1D22B, NMBR, CFAP69, TFAP2C, VCAN, ASTN2, DMP1, TMT1A, HSD17B8, VPS41, SLC17A7, ENOX2, ITGB4, TP53I11, LILRA2, PTPRF, GTPBP1, BSN, SETD1A, PDE4D, SULT2B1, PPIL2, TNPO2, MINDY1, ADCY6,
EED, NFRKB, NRG1, LOC100288496, COL1A1, KLHL22, APOH, OBSCN, N4BP2L2, DLX2, SH3TC1, NRG2, RAB11B, PCNX1, OSBPL10, DEPDC5, ZFHX2, PCSK6, PCDHB3, KLK7, P2RY1, DGCR5, EFNA3, PCDH1, RAB35,
CWF19L1, POM121, CPLANE1, COL3A1, ENTPD7, STOML1, ALPG, ST3GAL2, VLDLR, N4BP2L1, PPARA, STAT6, SIDT2, TBXA2R, GPR27, CARTPT, TAPBP, FASTKD2, CYTH1, NR2F6, SARM1, PDGFB, CASP8, IFT70A, ASPHD1

Down-regulated or lower (100):
PRR14L, ACE, SCUBE3, MBTD1, TTLL1, FRS3, BMP4, RAPGEFL1, TBC1D8B, CIRSR, CCDC198, SLC6A9, ADAM23, ADTRP, CPNE7, PRSS22, TUBG2, LRRK1, ZNF208, AMT, ZNF215, FRMPD1, RIMBP2, AMH, TRDMT1,
CRISP2, FLJ21369, RBM12B-AS1, PPP1R2C, HEYL, CISH, DHX35, CD72, MBL1P, NUDT6, NAG18, ANKRD2, KCNF1, IL32, NID2, RNPEPL1, IFT56, ZNF34, PAQR6, CORT, PLEKHG6, H3C11, TMEM212, NEUROD1, FOXRED2,
LOC100288941, STAG3L4, PDE8B, LOC282997, ERO1B, ZBTB44, ZNF702P, KRT20, TSPAN2, RFPL1S, FILIP1L, PTTG2, NNAT, IGKV3-20, ETNK2, RGR, NPPB, TUBA3C, MYH15, APOBEC3F, IFT140, OLFM4, BTBD8, CGREF1, LRP5L,
CST1, SPINK1, STEAP4, SLC9A3, ZBTB22, LYL1, ADGRB2, KDM7A, TRMT9B, LBX1, STAB2, NRN1, TNFRSF17, TCF15, IFI44L, ZNF428, SLC6A20, SFRP5, DUOX2, RPS6KA6, AIM2, H2AC16, LOC257152, MT1M, BMP15
